Organism: Homo sapiens
Source: Enrichr library LINCS L1000 Chem Pert
Set type: genes differentially expressed after treatment with a drug or compound
Resource: https://clue.io/

Up-regulated or higher (101):
RAB11B C1QB H2BC21 NPY BTF3P11 BHMT2 RIPOR1 GUF1 BAP1 PGM1 WNT7A ZNF862 CPNE3 SLC14A2 AKR1C2 DNMT3L WSB2 CD44 HTR5A DRD1 PRCP ITGA7 MIF NPAS2 ADAM17
ACTL7A ARFGAP1 SERPINB13 AZGP1 ELP4 CDKN2A CD1B GTPBP3 AGK DDX27 ALDH7A1 CD58 ABRAXAS2 ATP6V0E1 CREG1 ZNF821 RPA1 UTP25 EPHA3 ALDH1B1 TAF1C NFKB2 CPED1 ACAT2 TXNDC9
ARL4C DMWD KCNF1 C11orf71 CYP51A1 ATP2C1 YJU2 NPEPL1 GNAI2 ZNF83 CALM1 ACAA2 DLEC1 CREBL2 COPZ1 CMPK1 BASP1 ALG8 GOLGA1 HPRT1 PIK3R3 MAP3K4 CACNB2 CHMP6 CXCL10
HNRNPH2 CA5BP1 PPP1R3D GUCY1B1 CLDN15 CLEC16A PLXND1 LAP3 ERG EPOR HMOX2 ZNF813 ITFG1 CDK13 DR1 BZW1 RETREG2 DAG1 ZNF91 RASA1 PRX FRS2 FOXO4 REEP4 DKC1
INPP1

Down-regulated or lower (130):
- ABCE1 (ATP binding cassette subfamily E member 1)
- ACTR5 (actin related protein 5)
- ADCK2 (aarF domain containing kinase 2)
- ADCY2 (adenylate cyclase 2)
- ADGRB1 (adhesion G protein-coupled receptor B1)
- ADGRE3 (adhesion G protein-coupled receptor E3)
- ADGRE5 (adhesion G protein-coupled receptor E5)
- AK2 (adenylate kinase 2)
- AKT1 (AKT serine/threonine kinase 1)
- ALPL (alkaline phosphatase, biomineralization associated)
- AMPD1 (adenosine monophosphate deaminase 1)
- AP3S2 (adaptor related protein complex 3 subunit sigma 2)
- APOBEC3G (apolipoprotein B mRNA editing enzyme catalytic subunit 3G)
- APRT (adenine phosphoribosyltransferase)
- ARHGAP32 (Rho GTPase activating protein 32)
- ARHGAP33 (Rho GTPase activating protein 33)
- ARHGEF1 (Rho guanine nucleotide exchange factor 1)
- ARMH3 (armadillo like helical domain containing 3)
- ASCL1 (achaete-scute family bHLH transcription factor 1)
- ASGR2 (asialoglycoprotein receptor 2)
- ASPH (aspartate beta-hydroxylase)
- ATP8B2 (ATPase phospholipid transporting 8B2)
- BAHD1 (bromo adjacent homology domain containing 1)
- BCL7A (BAF chromatin remodeling complex subunit BCL7A)
- BCLAF1 (BCL2 associated transcription factor 1)
- BEX4 (brain expressed X-linked 4)
- BHLHE40 (basic helix-loop-helix family member e40)
- BMP4 (bone morphogenetic protein 4)
- BPHL (biphenyl hydrolase like)
- BTBD3 (BTB domain containing 3)
- C1orf56 (chromosome 1 open reading frame 56)
- C6orf47 (chromosome 6 open reading frame 47)
- CA3 (carbonic anhydrase 3)
- CA4 (carbonic anhydrase 4)
- CACYBP (calcyclin binding protein)
- CALY (calcyon neuron specific vesicular protein)
- CAMK2G (calcium/calmodulin dependent protein kinase II gamma)
- CASP3 (caspase 3)
- CBL (Cbl proto-oncogene)
- CCDC81 (coiled-coil domain containing 81)
- CCNP (cyclin P)
- CD207 (CD207 molecule)
- CD40 (CD40 molecule)
- CDC25B (cell division cycle 25B)
- CDC27 (cell division cycle 27)
- CDKN2D (cyclin dependent kinase inhibitor 2D)
- CEP68 (centrosomal protein 68)
- CFLAR (CASP8 and FADD like apoptosis regulator)
- CHRNA4 (cholinergic receptor nicotinic alpha 4 subunit)
- CLCNKB (chloride voltage-gated channel Kb)
- CLEC7A (C-type lectin domain containing 7A)
- CLN5 (CLN5 lysosomal BMP synthase)
- CLOCK (clock circadian regulator)
- CLU (clusterin)
- CNOT6 (CCR4-NOT transcription complex subunit 6)
- COL11A1 (collagen type XI alpha 1 chain)
- COL16A1 (collagen type XVI alpha 1 chain)
- CR2 (complement C3d receptor 2)
- CRB1 (crumbs cell polarity complex component 1)
- CRHR2 (corticotropin releasing hormone receptor 2)
- CRISP3 (cysteine rich secretory protein 3)
- CRK (CRK proto-oncogene, adaptor protein)
- CRYBB1 (crystallin beta B1)
- CXCL9 (C-X-C motif chemokine ligand 9)
- CYP1A1 (cytochrome P450 family 1 subfamily A member 1)
- DAB1 (DAB adaptor protein 1)
- DDX43 (DEAD-box helicase 43)
- DIAPH1 (diaphanous related formin 1)
- DMC1 (DNA meiotic recombinase 1)
- DRAM1 (DNA damage regulated autophagy modulator 1)
- ECPAS (Ecm29 proteasome adaptor and scaffold)
- EIF4A1 (eukaryotic translation initiation factor 4A1)
- EIF5A (eukaryotic translation initiation factor 5A)
- ELAC2 (elaC ribonuclease Z 2)
- ENSA (endosulfine alpha)
- FBLN1 (fibulin 1)
- FGA (fibrinogen alpha chain)
- FOXM1 (forkhead box M1)
- FRMPD4 (FERM and PDZ domain containing 4)
- GABRR2 (gamma-aminobutyric acid type A receptor subunit rho2)
- GAPDH (glyceraldehyde-3-phosphate dehydrogenase)
- GEMIN4 (gem nuclear organelle associated protein 4)
- GFPT1 (glutamine--fructose-6-phosphate transaminase 1)
- GLOD4 (glyoxalase domain containing 4)
- GNG5 (G protein subunit gamma 5)
- HADH (hydroxyacyl-CoA dehydrogenase)
- HAX1 (HCLS1 associated protein X-1)
- HBB (hemoglobin subunit beta)
- HCFC2 (host cell factor C2)
- HDAC6 (histone deacetylase 6)
- HGD (homogentisate 1,2-dioxygenase)
- HNRNPA3 (heterogeneous nuclear ribonucleoprotein A3)
- ICA1 (islet cell autoantigen 1)
- ID3 (inhibitor of DNA binding 3)
- ID4 (inhibitor of DNA binding 4)
- IFNA14 (interferon alpha 14)
- IGFBP1 (insulin like growth factor binding protein 1)
- ILK (integrin linked kinase)
- KCNA6 (potassium voltage-gated channel subfamily A member 6)
- KIAA0319L (KIAA0319 like)
- KNL1 (kinetochore scaffold 1)
- MEST (mesoderm specific transcript)
- MIA2 (MIA SH3 domain ER export factor 2)
- MSH6 (mutS homolog 6)
- MTFR1 (mitochondrial fission regulator 1)
- NAV2 (neuron navigator 2)
- NFATC4 (nuclear factor of activated T cells 4)
- NPAS2 (neuronal PAS domain protein 2)
- NPR2 (natriuretic peptide receptor 2)
- NRIP3 (nuclear receptor interacting protein 3)
- NTRK2 (neurotrophic receptor tyrosine kinase 2)
- PIGB (phosphatidylinositol glycan anchor biosynthesis class B)
- POP4 (POP4 ribonuclease P/MRP subunit)
- PPFIBP2 (PPFIB scaffold protein 2)
- PPIA (peptidylprolyl isomerase A)
- PPID (peptidylprolyl isomerase D)
- PPP1R13B (protein phosphatase 1 regulatory subunit 13B)
- QKI (QKI, KH domain containing RNA binding)
- RPL39L (ribosomal protein L39 like)
- RUVBL1 (RuvB like AAA ATPase 1)
- SMG7-AS1 (SMG7 antisense RNA 1)
- ST8SIA2 (ST8 alpha-N-acetyl-neuraminide alpha-2,8-sialyltransferase 2)
- STAMBP (STAM binding protein)
- SYTL2 (synaptotagmin like 2)
- TCF12 (transcription factor 12)
- TGFB1 (transforming growth factor beta 1)
- TOP2A (DNA topoisomerase II alpha)
- TSSK2 (testis specific serine kinase 2)
- VCL (vinculin)
- YRDC (yrdC N6-threonylcarbamoyltransferase domain containing)

Gene list: CPC013 NPC 24H-BRD-K64606589-10.0
